# JMJD7

Organism: Homo sapiens
Source: Harmonizome dataset CM4AI KOLF21J CRISPRi Gene Perturbation Atlas
Set type: gene perturbation
Association: gene-gene perturbation associations by differential expression of gene A following perturbation of gene B
Measurement: gene expression by RNA-seq

jumonji domain containing 7. This gene encodes a highly conserved protein with a JmjC domain, which are part of the cupin metalloenzyme superfamily. JmjC proteins may function as 2-oxoglutarate-Fe(II)-dependent dioxygenases. Most tissues also express read-through transcripts from this gene into the downstream phospholipase A2, group IVB (cytosolic) gene, some of which may encode fusion proteins combining the N-terminus of this protein with the phospholipase A2, group IVB protein. [provided by RefSeq, Jul 2008] (NCBI Entrez Gene Database, 100137047)

Increased expression (216):
SLC5A7, HBA1, LYVE1, OLIG3, GDNF, SLC30A2, ADH1A, SP7, TRPV6, PTGER1, MUC5B, OSGIN1, GPR52, SLC26A1, PRICKLE4, NANOS2, NANOS3, TMEM176A, ZFP57, PCDHB8, ZNF467, CACNG1, GNAT3, GMFG, RTP1,
NWD1, LEP, FGF9, PRSS22, CYSRT1, TWIST1, AMIGO3, NPC1L1, PRR22, TNFSF4, LCN12, HEPACAM2, TTLL2, SPINK13, FAM216B, MYO1A, VCX, PAX8, ACY3, IRX1, SPMAP1, C20orf202, CYP4F8, FCMR, GRAP,
NOB1, UGT2A1, LTK, SOAT2, ZAR1L, ELOVL3, ADGRG3, FAM240A, C8orf90, C20orf204, MINDY4B, UBE2L5, CATSPERZ, GUCY1A1, KY, UNC93A, LRRC73, PABPC1L2B, SLC12A3, CCDC17, PCDHB10, LOC124909439, ATP13A4, PTTG2, ARHGDIB,
TMPRSS11F, CD96, LILRA5, ZSWIM2, C3orf80, TOX, C1QTNF9, TFEC, TLR8, OVOL3, C1orf162, MSX2, CATSPER3, CALCA, PDE6A, DUOX2, MR1, EXD1, CLIC5, KCNK4, MAGEA2B, BAIAP3, APOD, DYTN, KRT17,
IL25, SPRN, MGP, HCAR1, SCT, HOOK2, CST1, NOX3, PTGIR, ERVV-1, CRYBB2, CRYBB3, AQP6, BTNL9, KLHL41, EFCAB9, RAD51AP2, IL21R, BPIFB1, TTC9B, PRSS51, SLC6A13, SLC51B, JAKMIP1, ATP6V0D2,
TMPRSS12, GJC2, TGM1, GOLGA8N, SERPINC1, SPATA9, GOLGA8R, SULT1E1, PRH2, UBXN10, RGCC, KLF5, TIAL1, SUN3, ALDH3B2, GBX2, CFAP126, MSMP, PCDHGA7, PPEF2, SMPD1, SHISA8, PATE2, ZNF142, CDK20,
GLT6D1, CCNI2, HSPA12B, DDX21, C16orf86, MAFB, SORCS3, FCGBP, ARCN1, STRN4, RAB11FIP3, HECW1, SYNE2, BCL2L13, ZNF774, ZNF836, STK26, TM7SF3, GPR179, HRH4, CAMK2B, ALDH3B1, DPYSL3, NPHP4, ST3GAL2,
RHOBTB1, CARD6, TMC3, SERPINH1, EDEM3, HSPA14, VPREB3, P2RY11, GGACT, OR10A2, PRAM1, FOXJ1, ADAM12, FBN2, ROCK1, CHRM5, PARP4, ZNF891, NXF1, CDH23, TK2, DYNC2H1, OMG, BRK1, TTC23,
GARS1, RARS1, ZFAND6, PHF8, CRPPA, GATD1, TTC13, ZBED8L, LIPE, SURF2, HELZ2, SELENOK, DLG4, HSH2D, NECTIN1, PNMA8A

Decreased expression (108):
FLACC1 TMEM128 GRIN2C MPP4 OIT3 EVPL SGCG LKAAEAR1 ANXA1 TGM3 TNFSF13 NUTM2A BOLL NBPF8 RPA4 KCNE1 BRINP2 PAK5 GNGT2 PNLIPRP2 UTF1 LMNTD2 ARMC12 LEF1 IRF4
PCDHB14 SYCP1 FAM24B CYP2A13 MUC1 LRRC55 ALPK1 UBE2L6 APBB3 IL18 CHRNA6 FRAT1 EPHA10 OLFML1 KLF9 SPEF1 CXCR2 GABRR2 EIF4E1B ETV3L TPTE2 CDH17 SV2B TNR SIGLEC15
CRYAB RBM20 WBP2 SACK1H SPOP LARP6 LHX8 GTF2IRD2 MAP3K11 BAIAP2 MYPOP TECTA SGCZ CDNF C12orf57 SRF TMEM38B MMAA REXO5 DHX30 ASPSCR1 DDOST FKBP11 RAB38 OSTF1
PWWP2B CXCL6 SEPTIN6 CYTIP CACNA1F LHPP PARS2 HINT2 BLTP3B FAM110D FARSA PGBD4 GSTM2 P2RY12 TMED6 RASA4B C11orf42 GLB1L TMEM163 HAPLN1 TAF1A TAFA1 CEP85L MBOAT2 GOLM1
RPP21 MRPL24 UBXN6 PDIA3 ZBTB26 FAM117B RGS7 SLC9A8
